# CPC006 A549 24H-le 135-20.0

Organism: Homo sapiens
Source: Enrichr library LINCS L1000 Chem Pert
Set type: genes differentially expressed after treatment with a drug or compound
Resource: https://clue.io/

Up-regulated or higher (104):
AAMDC, ACTR1A, ADH5, ADM, AGPAT1, AHR, AK2, AKR1B1, AKR1C2, ALG12, AOC3, APOE, ARHGAP28, ARHGEF3, ARID5A, ASAP3, ASRGL1, ATXN10, BCL2, BCR, BTF3P11, C1orf159, C5, CA4, CAPZB,
CARMIL1, CASP1, CAV2, CCDC106, CCDC22, CCL25, CDC40, CDH3, CDHR1, CEP72, CEP76, CEP83, CETN2, CGGBP1, CLDN7, CLEC4M, CLN5, COL8A2, CORO1A, CPSF7, CREM, CRTC1, CRX, CRY2, CYLD,
CYP3A43, DBH, DCAF10, DDIT4, DDX28, DDX31, DLEC1, DNAH9, DNMT3L, DPM2, DST, EMC7, EPN2, ERAP1, ERG, EZH1, F10, FOXRED2, FTSJ1, GDI2, GPC1, GPD2, GRID2, HDAC6, HEMK1,
HLF, HLTF, HSD17B11, ID2, KCTD5, MNAT1, NOSIP, NPC1, PHKB, POLE2, PPP1CC, PRAF2, PRKAG2, RAE1, SH3BP5, SLC27A3, SLC5A6, SPATA6, SYK, TATDN2, TAX1BP1, TCERG1, THAP11, TNFRSF4, TRIM13,
UBE2C, UBQLN2, ZNF287, ZPBP

Down-regulated or lower (139):
AASS, ACTA1, ACTB, ADAM5, ADAMTS7, ADCY1, ADGRE3, AMD1, ANKRD12, ANKRD2, ANKRD27, ANKRD36BP2, AP2S1, APAF1, APOA1, APPBP2, ARHGAP33, ARHGAP35, ARHGDIB, ARHGEF40, ARMC8, ASB1, ASB8, ATG3, ATP5MJ,
ATP6V1D, ATP8B4, BABAM2, BAD, BAHD1, BTN3A1, C19orf53, C2CD2, CACNB1, CALU, CASKIN2, CCNC, CD47, CD68, CD81, CD84, CD86, CDC14B, CDC16, CDKL3, CDKL5, CENPA, CES3, CHML, CHRNB1,
CLEC7A, CLN3, CNTLN, COCH, COL4A6, COL5A1, COPS7B, COPS8, CR2, CRB1, CYP2D6, DAXX, DBN1, DCAKD, DDX27, DDX4, DEGS1, DFFB, DRD1, DUSP3, EED, EGFR, EIF4G1, EIF5A, ELMO1,
ENOPH1, ENPP1, EP300, ETF1, FAM234B, FCAR, FERMT2, FGFR1, FLJ11292, FOLH1, FRAT2, FUBP1, GABRA5, GABRG2, GFI1B, GK, GORASP2, GPATCH3, GPLD1, GPRASP3, GPX7, GRM1, GTF2A1, GUCA2B, GUCY1A2,
GYG2, H2AC8, H2AZ2, H2BC5, HBB, HIF1AN, HLA-DRA, HROB, IDH3G, ITGA2, KLC2, LAGE3, LAMA3, LSR, MYL9, NENF, NTRK2, OGDH, OR10J1, OXCT1, PAFAH1B3, PGM1, PIK3R3, POP4, PTPRC,
SACK1E, SNHG20, STAT5B, SYNRG, TDRD3, TEAD3, TFDP1, TIMM17B, TMEM230, TRPM3, TSR3, USP14, WASF3, ZC2HC1C
